Organism: Homo sapiens
Source: Enrichr library L1000 Kinase and GPCR Perturbations
Set type: genes differentially expressed after knockdown, knockout, mutation or overexpression of the named gene
Resource: https://clue.io/

Up-regulated or higher (300):
ACOT11 ACOXL ADAM18 ADAM3A ADAMTS8 ADCY10 ADGB ADRA1A ADRA1B AGBL3 AK2 AKAP3 AKAP4 AKIRIN2-AS1 ALDOAP2 ANKRD36BP2 ANKS1B AP4E1 APPBP2 APTX ASCL2 ASIC2 ASIP ATP1B4 ATP2B3
ATXN3 ATXN3L BAIAP2L2 BPESC1 BTC BTF3P11 BTK C3orf36 C5AR2 CACNA1G CAPN11 CASR CCDC121 CCDC144A CCT8L2 CDH9 CDY1 CEP104 CHD5 CHEK2 CIAO3 CLBA1 CLCA3P CLCN7 CNGB1
COLEC10 CRISP1 CRYBB2P1 CT62 CTAGE11P CYP2U1 DDX4 DELEC1 DHX29 DMC1 DNTTIP2 DPH5 DRD3 DYNC1LI2 EDDM3A EDDM3B EEF1A1 EMC1 EPHA5 EXOSC7 F2RL2 FAM13C FAM224A FBXO4 FBXW10B
FCGR1A FETUB FLJ11292 FLJ11710 FLJ13224 FRK FRMPD4 FRS3 FSCN2 GAA GARNL3 GBX2 GLRA3 GNAT1 GNPDA1 GP6 GPR135 GPR85 GPX5 GRK4 GRM7 GSG1 GTPBP10 H2AC15 H2BC15
H2BC3 HES2 HEXA-AS1 HLA-DRB4 HOXD9 HPSE2 HTR6 HTR7P1 ID2B IFNA2 IFNA5 IFNA8 IMPG1 IMPG2 JUN KALRN KCNJ9 KCNV2 KDM4D KIAA0753 KIF1A KIF24 KLF8 KLRA1P KNL1
KRTAP1-3 KRTAP2-4 KRTAP9-9 LAMA1 LAMB4 LDHAL6B LDHB LHCGR LINC00472 LINC00588 LINC00837 LOC100127886 LOC100130331 LOC100130741 LOC100131298 LOC100287590 LOC100507164 LOC1720 LOC400084 LOC57399 LOC646934 LPAL2 LRCH1 LRP2BP LRTM1
MAGEB3 MAGEB4 MAPK1IP1L MBL1P MCF2 MGC4859 MMP20 MOGAT2 MROH9 MTMR7 MUL1 MYO7B MYOM2 NACA2 NOP14-AS1 NPHP1 NR2E3 ONECUT1 OR3A2 OR7E24 OR7E87P OSGIN2 OTUD7B PAPOLB PAX8
PBOV1 PCDH11X PCDHA6 PCDHB17P PDC PDE6C PDHX PEF1 PGK2 PHAF1 PIK3C2G PIK3R4 PIN1P1 PIWIL1 PIWIL2 PKD1L1-AS1 PLA2G15 PLA2G2F PLOD3 PMCHL1 PMS2P4 POU3F4 PPEF2 PPIA PPIAL4A
PPP2CB PRDM9 PRKAG2 PRO2012 PRPS1L1 PSG1 PSG2 PSG3 PSORS1C1 PTH PTTG2 PUM1 RAB40A RAD21L1 RAP1GAP RAPSN RARS2 RBKS RFPL1 RFPL3S RGR RNF17 RPA4 RPL23AP53 RPL39
RPL7A RPLP1 RPN1 RPS28 RPS6KA6 RRP8 S100A6 SCIN SCNN1G SIGLEC7 SLC25A30 SLC25A31 SLC4A5 SMAD5-AS1 SMG7-AS1 SMIM14 SMIM2 SNAPC3 SOX1 SOX14 SOX30 SPACA1 SPAM1 SPATA1 SPATA31C2
SPATA31F2P SPATA6L SPO11 SPTLC3 ST7L STAMBPL1 TAS2R7 TAS2R9 TBC1D22A TBX1 TCEA2 TCL6 TECTA TEX12 THPO TIGD6 TLL1 TMEM222 TMEM50A TNKS TNP2 TP53AIP1 TRIM15 TRMT44 TRMT9B
TRPC5 TRPM1 TSBP1 TSC22D2 TSGA10 TTLL1 TTLL3 TTTY2 ULBP1 UNC93A USP49 USP7 VENTXP1 VHL VIM VSX1 XRCC6 ZIC4 ZNF157 ZNF205-AS1 ZNF355P ZNF407 ZNF674 ZNF749 ZNF81

Down-regulated or lower (300):
GPR75, PPP2R1B, PCDHGC3, TRGV5, THRB, ZNF696, RAB3D, DUSP4, AAK1, EML3, TCP10L, CACYBP, OR6A2, GNRH2, TOM1L2, LOC100131825, MMP16, SEMA7A, PML, PSKH1, TIMELESS, JAK3, PDPR, ZNF335, TEX10,
CADM3, ELP6, ECH1, ATXN8OS, ZNF493, UBB, KHK, TWF2, EDRF1, PCDHB13, NCAPD2, SCN10A, CROCCP3, KLF17P1, TMCO6, GPR132, GLRA2, HTR1A, TAF6L, MYO9B, EIF2S2, EXOSC2, TDRKH, CPN1, KLF15,
UNC45A, HLA-DOA, APC, SHMT1, CIAO1, PDE3A, TSNAXIP1, MOCS3, SMPD1, MGAT5, EXOC3, LOC80054, CHRNA2, HFE, JADE2, GRTP1, AVEN, TRAP1, DRD2, ABCF2, CCDC9, PACS1, SNUPN, FTSJ1, ZNF556,
ARHGAP1, PCDHB8, SUMO1, RPL7, GNB3, COL19A1, RCVRN, XCR1, DDX19A, CRKL, SLC8A1, CNNM3, CHRNE, EXTL3, ATMIN, GPR173, PSMG2, KCNAB3, KIF20A, CACNA1I, GALR3, SLC35A1, TMC7, CRTAP, ATP8B2,
SYN3, MCM3AP-AS1, NPDC1, PLAAT2, LOC730227, TRPM6, DAG1, YWHAH-AS1, ABCC6, MELTF, ZNF282, KCNH4, GABRR2, OR12D3, VPS54, KCNA2, HS3ST3B1, CD5, NENF, SCAND2P, PAIP1, BLVRA, PCDHB3, IL23A, ERBB3,
GDF11, ATXN7L1, GAPDH, SYT12, PXN, KDM8, ZNF250, KIF1C, SSX3, CD6, DCTN5, IRAK4, RPL9, ZNF609, ZNF197, CDK1, ETV3, RPS7, EIF4G2, EPB41L4A, PCDHA2, TSPY1, AR, ZNF467, GLI2,
DAB1, TNFSF8, LOC100131510, PCDHB11, EEF1G, OR2J3, ZNF221, C2CD2L, TGFB1, RPS13, HMG20B, AKT2, BRF1, PLEKHA8P1, RUNX2, GJD2, PRELID3A, ADAM20, CCKAR, ACKR2, ZNF154, DDX46, HLCS, ADCYAP1R1, MADD,
PDS5A, SLC22A13, ERN1, TRD, PCDHB6, G6PC2, CCDC82, GCNT4, OR2H1, ZBTB14, SIGLEC5, KCTD20, WWP2, ALDOC, GIPR, VPS53, MRPL19, AARS1, USP19, MCHR1, GSPT1, RBP3, KCNG1, PTK2B, BIN3-IT1,
KCNA10, PDX1, CHRNA6, OR1F1, CCR8, GRIN1, MGAT3, HPS6, CRYBA4, LIMD2, SNX13, PAFAH1B3, ADI1, ADPRH, ZNF350, GRK2, FOXN2, HDAC2, SLC24A2, NOCT, ADCK2, HRH2, ST3GAL2, STK11, SSTR1,
TFDP1, MLN, ARHGAP35, HSPB1, SMNDC1, NDUFV2, TEKT2, MOS, ASCL3, PFKFB4, GFRA3, OR2F1, WWC1, AVPR2, ADCY6, DTX3, PTPRJ, ACTR8, RHOA, RPL27, TUBA3C, TBC1D17, SLC12A9, G3BP1, STK17A,
SYDE1, KIR2DS3, BTD, CHRD, PHLDB1, PCDHGA3, NOS1, BMP10, EFR3B, GRIA4, FOXD3, RPS17, PSMA2, ADAMTS13, RARG, SLC25A4, UBAP2L, BEST2, RNMT, RPL6, OTUB1, CEP41, SYNJ1, ADAM22, CA7,
B3GAT3, KIAA1654, BRD7P3, RPL24, OSGEPL1, FRMD1, C11orf16, ODAD2, ACBD4, SLC25A46, PATZ1, ACR, CRYBG2, TIAL1, INPP4A, DYRK1A, LSM5, CALM2, SH2B1, SPDL1, PARP1, KSR1, NAA11, NFATC4, HBE1

Set: KCNG1 knockdown 96h A375
